CPC001 VCAP 6H-austricine-10.0
Homo sapiens, Enrichr library LINCS L1000 Chem Pert

Set type: genes differentially expressed after treatment with a drug or compound
Resource: https://clue.io/

Up-regulated or higher (6):
- AASS (aminoadipate-semialdehyde synthase)
- ATP2B1 (ATPase plasma membrane Ca2+ transporting 1)
- DLEC1 (DLEC1 cilia and flagella associated protein)
- NR0B1 (nuclear receptor subfamily 0 group B member 1)
- NR0B2 (nuclear receptor subfamily 0 group B member 2)
- PPP2R5D (protein phosphatase 2 regulatory subunit B'delta)

Down-regulated or lower (3):
- ATP6V0C (ATPase H+ transporting V0 subunit c)
- DNPH1 (2'-deoxynucleoside 5'-phosphate N-hydrolase 1)
- KNOP1 (lysine rich nucleolar protein 1)
